Silenced gene: CHAMP1
Species: Homo sapiens
Database: CM4AI KOLF21J CRISPRi Gene Perturbation Atlas, Harmonizome

Up-regulated genes (262):
BAIAP3 TRPS1 CEP295NL SP140L PALMD CSNK2A3 CSF1R GABRA4 CA8 COL18A1 RGS17 SHANK3 GRP SLC12A3 MMP12 CNR2 CRACDL RAB40AL PCDHB13 NKAIN2 CNTF CSTF2T CHTF8 FBXL8 AWAT1
DES OR10A2 PHYHIPL RANBP3L TLR1 CDK20 THBS2 AGR3 ADGRF1 GLP2R ALG10B NRG3 TMEM89 MSR1 ZCCHC10 PDE4DIP RPP30 PCYT1B NR4A3 SLC9C2 ELF4 MT1A BSPH1 PRM1 SLC4A1
LRRC72 PPFIA3 TDRD6 KCNU1 XCL2 SPHK1 ACRBP ZNF593OS PTCRA DDI1 ARR3 SPMIP1 PCDHA2 PDE4D H3-5 RGS9BP CORO2A MYL12A AKR1C2 CCL25 F2 AMPD1 RNF224 AQP11 CCT6B
POTEI VPS33A SPINK5 SLC15A4 PDE6C SPATA9 C17orf78 LBX2 RGMB GPC4 EXOC3L1 CIBAR1 HMGCS2 DECR1 NATD1 FIBP RCN2 KLHL10 BTN3A1 FOXD1 GATA2 PPP1R27 LANCL3 PHF24 LOXL4
DNAI2 SPI1 CRYGS DDN ERICH3 THRSP CMTM2 PCDH8 MAGEB6 FBXO39 NUGGC C1orf185 ACTL10 NDST4 TM9SF3 MYOC CCDC91 LAMA2 DSG2 C13orf46 RILP SMIM17 CSTL1 NOLC1 GC
NTRK1 LRRN4 KIF5C IRAG2 RASEF LGSN RSPO3 CATSPERD FKBP8 KY ACE2 MTHFD2L ASCL5 CFAP184 CCDC27 SMAD2 OR51L1 CYP2A13 TMEM71 WFDC13 CIB3 POTEA SPMAP1 WASF1 SUN3
SLITRK1 CDC37 ICE2 DNAJC22 NPY2R GPR55 CRYBB3 MTUS1 BMP5 ZMYND19 SLCO1A2 PNMA8B ATP6V0C ABLIM3 UGT2B17 COX8C IRF5 GPR150 TREX2 EPX ABCG8 SULT6B1 FERRY3 TMEM209 CNTFR
ECM1 C20orf144 TSPAN6 TDRD10 CD28 NMUR2 USH1G FOXP3 UBE2E3 PLEKHO1 ZFAND2A EBLN1 NUB1 ACBD6 FOXL1 VWA3B PAX3 THBD IMPDH2 POPDC1 GPR142 NPPB POTEF MFSD6 LRRTM4
KRT77 ANKRD33 PGBDF ABCC3 PXDC1 ZC3H12D RNF222 H1-6 ASB5 FOXN4 NELFE GNGT1 CD320 FMO3 BBS9 OOSP1 KCNA5 BMPR1B ZNF726 HHATL FAM177A1 ARGFX LRRC71 CCDC42 OR11G2
SPATA31H1 AKR7A3 IMPG1 KCNG4 LAMP2 DIO3 SLC35G6 SMCO4 PABPN1L PPP6R1 FGF9 ZNF276 FAM124B NDP PRR18 MACROH2A2 BIRC3 PRPF6 COL5A2 PSTPIP1 VSIR KCND2 FER CD96 PITX2
MREG OR2AJ1 HUS1B GABRR2 C10orf53 SCGB3A1 GPC6 LTB REM1 SLFN14 MICALL1 ZNF701
